Gene list: trichostatin A-2694
Species: Homo sapiens
Database: Harmonizome dataset CMAP Signatures of Differentially Expressed Genes for Small Molecules
Set type: small molecule perturbation
Association: gene-small molecule associations by differential expression of gene following small molecule perturbation
Measurement: gene expression by microarray

Increased expression (99):
- ARG2 (arginase 2)
- PDE4DIP (phosphodiesterase 4D interacting protein)
- RNFT2 (ring finger protein, transmembrane 2)
- KIAA0513 (KIAA0513)
- CYRIA (CYFIP related Rac1 interactor A)
- CRISPLD2 (cysteine rich secretory protein LCCL domain containing 2)
- ANG (angiogenin)
- SERPINB9 (serpin family B member 9)
- ITIH4 (inter-alpha-trypsin inhibitor heavy chain 4)
- CREB3 (cAMP responsive element binding protein 3)
- CXADR (CXADR cell adhesion molecule)
- ELOVL4 (ELOVL fatty acid elongase 4)
- MARCKS (myristoylated alanine rich protein kinase C substrate)
- PCDH9 (protocadherin 9)
- TUFT1 (tuftelin 1)
- RGL1 (ral guanine nucleotide dissociation stimulator like 1)
- POGLUT2 (protein O-glucosyltransferase 2)
- MYBL1 (MYB proto-oncogene like 1)
- ULBP2 (UL16 binding protein 2)
- AAMDC (adipogenesis associated Mth938 domain containing)
- MCOLN1 (mucolipin TRP cation channel 1)
- DAAM1 (dishevelled associated activator of morphogenesis 1)
- ZSWIM8 (zinc finger SWIM-type containing 8)
- WDR19 (WD repeat domain 19)
- POU4F1 (POU class 4 homeobox 1)
- MPZL1 (myelin protein zero like 1)
- CAMSAP2 (calmodulin regulated spectrin associated protein family member 2)
- GMPR (guanosine monophosphate reductase)
- TSPAN13 (tetraspanin 13)
- TPMT (thiopurine S-methyltransferase)
- CSRP2 (cysteine and glycine rich protein 2)
- ALDH8A1 (aldehyde dehydrogenase 8 family member A1)
- SLC25A44 (solute carrier family 25 member 44)
- PLEKHF1 (pleckstrin homology and FYVE domain containing 1)
- STXBP1 (syntaxin binding protein 1)
- RIMS3 (regulating synaptic membrane exocytosis 3)
- WIPI1 (WD repeat domain, phosphoinositide interacting 1)
- ARHGEF3 (Rho guanine nucleotide exchange factor 3)
- RFPL3S (RFPL3 antisense)
- NCAM1 (neural cell adhesion molecule 1)
- TRIM2 (tripartite motif containing 2)
- CDKN1C (cyclin dependent kinase inhibitor 1C)
- SCML1 (Scm polycomb group protein like 1)
- ACSF2 (acyl-CoA synthetase family member 2)
- CEP70 (centrosomal protein 70)
- ZSCAN16 (zinc finger and SCAN domain containing 16)
- PCNX2 (pecanex 2)
- CD59 (CD59 molecule (CD59 blood group))
- PFN2 (profilin 2)
- BBS1 (Bardet-Biedl syndrome 1)
- TESK2 (testis associated actin remodelling kinase 2)
- MTSS1 (MTSS I-BAR domain containing 1)
- ATP1B1 (ATPase Na+/K+ transporting subunit beta 1)
- IFI6 (interferon alpha inducible protein 6)
- RND1 (Rho family GTPase 1)
- H1-0 (H1.0 linker histone)
- SLC17A7 (solute carrier family 17 member 7)
- TUBB2A (tubulin beta 2A class IIa)
- AMDHD2 (amidohydrolase domain containing 2)
- PLS1 (plastin 1)
- ARMC9 (armadillo repeat containing 9)
- DNAAF11 (dynein axonemal assembly factor 11)
- EFNB2 (ephrin B2)
- NEU1 (neuraminidase 1)
- MARK4 (microtubule affinity regulating kinase 4)
- EFNA4 (ephrin A4)
- DNAJC6 (DnaJ heat shock protein family (Hsp40) member C6)
- SERPINI1 (serpin family I member 1)
- PEX1 (peroxisomal biogenesis factor 1)
- HEY1 (hes related family bHLH transcription factor with YRPW motif 1)
- CYFIP2 (cytoplasmic FMR1 interacting protein 2)
- EPHB2 (EPH receptor B2)
- HERC5 (HECT and RLD domain containing E3 ubiquitin protein ligase 5)
- CREB3L1 (cAMP responsive element binding protein 3 like 1)
- MAST3 (microtubule associated serine/threonine kinase 3)
- SRR (serine racemase)
- GCH1 (GTP cyclohydrolase 1)
- CTNNA1 (catenin alpha 1)
- OASL (2'-5'-oligoadenylate synthetase like)
- DDAH2 (DDAH family member 2, ADMA-independent)
- SNN (stannin)
- EPAS1 (endothelial PAS domain protein 1)
- AREG (amphiregulin)
- FGF9 (fibroblast growth factor 9)
- TFAP2A (transcription factor AP-2 alpha)
- APBB2 (amyloid beta precursor protein binding family B member 2)
- ASMTL (acetylserotonin O-methyltransferase like)
- POLB (DNA polymerase beta)
- ZC2HC1A (zinc finger C2HC-type containing 1A)
- MAP3K9 (mitogen-activated protein kinase kinase kinase 9)
- KIF5C (kinesin family member 5C)
- TULP3 (TUB like protein 3)
- RUBCN (rubicon autophagy regulator)
- NPC1 (NPC intracellular cholesterol transporter 1)
- PKIG (cAMP-dependent protein kinase inhibitor gamma)
- MATCAP2 (microtubule associated tyrosine carboxypeptidase 2)
- PIERCE1 (piercer of microtubule wall 1)
- GRK5 (G protein-coupled receptor kinase 5)
- FUCA1 (alpha-L-fucosidase 1)

Decreased expression (98):
- ADNP (activity dependent neuroprotector homeobox)
- APOBR (apolipoprotein B receptor)
- ARHGAP45 (Rho GTPase activating protein 45)
- ASPSCR1 (ASPSCR1 tether for SLC2A4, UBX domain containing)
- ATP8B4 (ATPase phospholipid transporting 8B4 (putative))
- BDH1 (3-hydroxybutyrate dehydrogenase 1)
- C11orf21 (chromosome 11 open reading frame 21)
- CACNA2D3 (calcium voltage-gated channel auxiliary subunit alpha2delta 3)
- CCL2 (C-C motif chemokine ligand 2)
- CD14 (CD14 molecule)
- CEBPE (CCAAT enhancer binding protein epsilon)
- CLEC5A (C-type lectin domain containing 5A)
- CTCF (CCCTC-binding factor)
- CTPS1 (CTP synthase 1)
- CTPS2 (CTP synthase 2)
- CUL1 (cullin 1)
- CXCL8 (C-X-C motif chemokine ligand 8)
- DENND2D (DENN domain containing 2D)
- DOK2 (docking protein 2)
- DTWD1 (DTW motif tRNA-uridine aminocarboxypropyltransferase 1)
- ECHDC2 (enoyl-CoA hydratase domain containing 2)
- EMG1 (EMG1 N1-specific pseudouridine methyltransferase)
- ERF (ETS2 repressor factor)
- ETV6 (ETS variant transcription factor 6)
- FAM216A (family with sequence similarity 216 member A)
- FAR2 (fatty acyl-CoA reductase 2)
- FES (FES proto-oncogene, tyrosine kinase)
- FGR (FGR proto-oncogene, Src family tyrosine kinase)
- FMNL1 (formin like 1)
- FUT4 (fucosyltransferase 4)
- GABPA (GA binding protein transcription factor subunit alpha)
- GFI1 (growth factor independent 1 transcriptional repressor)
- GPR18 (G protein-coupled receptor 18)
- GPR183 (G protein-coupled receptor 183)
- GTF2I (general transcription factor IIi)
- IFNGR2 (interferon gamma receptor 2)
- INHBE (inhibin subunit beta E)
- JADE1 (jade family PHD finger 1)
- KBTBD11 (kelch repeat and BTB domain containing 11)
- KCTD15 (potassium channel tetramerization domain containing 15)
- KEAP1 (kelch like ECH associated protein 1)
- KLF11 (KLF transcription factor 11)
- LAIR1 (leukocyte associated immunoglobulin like receptor 1)
- LANCL2 (LanC like glutathione S-transferase 2)
- LMO2 (LIM domain only 2)
- LRRK1 (leucine rich repeat kinase 1)
- LYL1 (LYL1 basic helix-loop-helix family member)
- MCM9 (minichromosome maintenance 9 homologous recombination repair factor)
- MEIS2 (Meis homeobox 2)
- MEPCE (methylphosphate capping enzyme)
- METTL18 (methyltransferase 18, RPL3 N3(tau)-histidine)
- MS4A6A (membrane spanning 4-domains A6A)
- MYC (MYC proto-oncogene, bHLH transcription factor)
- NETO2 (neuropilin and tolloid like 2)
- NFE2 (nuclear factor, erythroid 2)
- NME6 (NME/NM23 nucleoside diphosphate kinase 6)
- NMI (N-myc and STAT interactor)
- NTSR1 (neurotensin receptor 1)
- PARP8 (poly(ADP-ribose) polymerase family member 8)
- PEF1 (penta-EF-hand domain containing 1)
- PLAU (plasminogen activator, urokinase)
- PPRC1 (PPARG related coactivator 1)
- PRDM13 (PR/SET domain 13)
- PTPN6 (protein tyrosine phosphatase non-receptor type 6)
- PTPN7 (protein tyrosine phosphatase non-receptor type 7)
- RCBTB2 (RCC1 and BTB domain containing protein 2)
- RCC1L (RCC1 like)
- RGS19 (regulator of G protein signaling 19)
- SLC43A1 (solute carrier family 43 member 1)
- SMG9 (SMG9 nonsense mediated mRNA decay factor)
- SNHG20 (small nucleolar RNA host gene 20)
- SREK1 (splicing regulatory glutamic acid and lysine rich protein 1)
- SRSF8 (serine and arginine rich splicing factor 8)
- TARP (TCR gamma alternate reading frame protein)
- TASL (TLR adaptor interacting with endolysosomal SLC15A4)
- TFEC (transcription factor EC)
- TGIF1 (TGFB induced factor homeobox 1)
- TGM5 (transglutaminase 5)
- TMED1 (transmembrane p24 trafficking protein 1)
- TMEM156 (transmembrane protein 156)
- TNF (tumor necrosis factor)
- TRAC (T cell receptor alpha constant)
- TRIB3 (tribbles pseudokinase 3)
- TRIM13 (tripartite motif containing 13)
- TRIM8 (tripartite motif containing 8)
- TRPM2 (transient receptor potential cation channel subfamily M member 2)
- TTC33 (tetratricopeptide repeat domain 33)
- UBTF (upstream binding transcription factor)
- UBXN8 (UBX domain protein 8)
- UCK2 (uridine-cytidine kinase 2)
- WT1 (WT1 transcription factor)
- WT1-AS (WT1 antisense RNA)
- XAF1 (XIAP associated factor 1)
- ZNF32 (zinc finger protein 32)
- ZNF573 (zinc finger protein 573)
- ZNF787 (zinc finger protein 787)
- ZNF804A (zinc finger protein 804A)
- ZNF813 (zinc finger protein 813)
